LJP006 HME1 3H-XMD11-85H-10
Homo sapiens, Enrichr library LINCS L1000 Chem Pert

Set type: genes differentially expressed after treatment with a drug or compound
Resource: https://clue.io/

Up-regulated or higher (67):
- CCL20 (C-C motif chemokine ligand 20)
- RUBCNL (rubicon like autophagy enhancer)
- TNFAIP3 (TNF alpha induced protein 3)
- ATF3 (activating transcription factor 3)
- EFNB2 (ephrin B2)
- H2BC21 (H2B clustered histone 21)
- SOD2 (superoxide dismutase 2)
- VTCN1 (V-set domain containing T cell activation inhibitor 1)
- LIF (LIF interleukin 6 family cytokine)
- ACP5 (acid phosphatase 5, tartrate resistant)
- CHI3L1 (chitinase 3 like 1)
- OPN3 (opsin 3)
- CD55 (CD55 molecule (Cromer blood group))
- BHLHE40 (basic helix-loop-helix family member e40)
- FGFR4 (fibroblast growth factor receptor 4)
- CPM (carboxypeptidase M)
- EGR3 (early growth response 3)
- CDC42BPA (CDC42 binding protein kinase alpha)
- KIF2C (kinesin family member 2C)
- KLF10 (KLF transcription factor 10)
- GEM (GTP binding protein overexpressed in skeletal muscle)
- AAMDC (adipogenesis associated Mth938 domain containing)
- NR4A2 (nuclear receptor subfamily 4 group A member 2)
- INSIG1 (insulin induced gene 1)
- CHPT1 (choline phosphotransferase 1)
- PMAIP1 (phorbol-12-myristate-13-acetate-induced protein 1)
- GSTA4 (glutathione S-transferase alpha 4)
- C4BPA (complement component 4 binding protein alpha)
- SDC2 (syndecan 2)
- H1-2 (H1.2 linker histone, cluster member)
- PEG10 (paternally expressed 10)
- TSPAN13 (tetraspanin 13)
- SGK1 (serum/glucocorticoid regulated kinase 1)
- JCHAIN (joining chain of multimeric IgA and IgM)
- CDKN1A (cyclin dependent kinase inhibitor 1A)
- FOSB (FosB proto-oncogene, AP-1 transcription factor subunit)
- HMOX1 (heme oxygenase 1)
- APOC1 (apolipoprotein C1)
- SLC19A2 (solute carrier family 19 member 2)
- TCL1A (TCL1 family AKT coactivator A)
- NR4A3 (nuclear receptor subfamily 4 group A member 3)
- ICAM1 (intercellular adhesion molecule 1)
- ROBO1 (roundabout guidance receptor 1)
- LGALS3 (galectin 3)
- GADD45B (growth arrest and DNA damage inducible beta)
- IFI6 (interferon alpha inducible protein 6)
- OAT (ornithine aminotransferase)
- LAPTM4B (lysosomal protein transmembrane 4 beta)
- RARRES1 (retinoic acid receptor responder 1)
- CXCL2 (C-X-C motif chemokine ligand 2)
- SERPINA3 (serpin family A member 3)
- CFB (complement factor B)
- TIMP3 (TIMP metallopeptidase inhibitor 3)
- EFNA1 (ephrin A1)
- DNAJB1 (DnaJ heat shock protein family (Hsp40) member B1)
- MAN1A1 (mannosidase alpha class 1A member 1)
- CEMIP2 (cell migration inducing hyaluronidase 2)
- IGL (immunoglobulin lambda locus)
- EGR1 (early growth response 1)
- ZNF331 (zinc finger protein 331)
- H4C3 (H4 clustered histone 3)
- KRT6B (keratin 6B)
- FGG (fibrinogen gamma chain)
- STXBP1 (syntaxin binding protein 1)
- PAN2 (poly(A) specific ribonuclease subunit PAN2)
- NR4A1 (nuclear receptor subfamily 4 group A member 1)
- PRSS2 (serine protease 2)

Down-regulated or lower (42):
- ALCAM (activated leukocyte cell adhesion molecule)
- AQP3 (aquaporin 3 (Gill blood group))
- AUTS2 (activator of transcription and developmental regulator AUTS2)
- BEX1 (brain expressed X-linked 1)
- CACNA1A (calcium voltage-gated channel subunit alpha1 A)
- CCL19 (C-C motif chemokine ligand 19)
- COL4A5 (collagen type IV alpha 5 chain)
- CRABP1 (cellular retinoic acid binding protein 1)
- CST7 (cystatin F)
- CSTA (cystatin A)
- CTSG (cathepsin G)
- EMX2 (empty spiracles homeobox 2)
- F13A1 (coagulation factor XIII A chain)
- FABP4 (fatty acid binding protein 4)
- FAS (Fas cell surface death receptor)
- GTPBP8 (GTP binding protein 8)
- HBB (hemoglobin subunit beta)
- IGFBP4 (insulin like growth factor binding protein 4)
- JADE2 (jade family PHD finger 2)
- KLHL9 (kelch like family member 9)
- LAMP5 (lysosome associated membrane protein 5)
- LTF (lactotransferrin)
- MAP7 (microtubule associated protein 7)
- NKG7 (natural killer cell granule protein 7)
- NUAK1 (NUAK family kinase 1)
- PDE4D (phosphodiesterase 4D)
- PPP1R16B (protein phosphatase 1 regulatory subunit 16B)
- PRKCH (protein kinase C eta)
- PTPRO (protein tyrosine phosphatase receptor type O)
- RAB25 (RAB25, member RAS oncogene family)
- RNASE2 (ribonuclease A family member 2)
- RPS11 (ribosomal protein S11)
- S100A2 (S100 calcium binding protein A2)
- S100P (S100 calcium binding protein P)
- SEL1L3 (SEL1L family member 3)
- SLC7A11 (solute carrier family 7 member 11)
- SRGN (serglycin)
- SUPV3L1 (Suv3 like RNA helicase)
- TACSTD2 (tumor associated calcium signal transducer 2)
- TARP (TCR gamma alternate reading frame protein)
- TFF1 (trefoil factor 1)
- TLR4 (toll like receptor 4)
